Gene set: ARFGEF2
Species: Homo sapiens
Database: Harmonizome dataset CM4AI KOLF21J CRISPRi Gene Perturbation Atlas
Description: ADP-ribosylation factor guanine nucleotide-exchange factor 2 (brefeldin A-inhibited). ADP-ribosylation factors (ARFs) play an important role in intracellular vesicular trafficking. The protein encoded by this gene is involved in the activation of ARFs by accelerating replacement of bound GDP with GTP and is involved in Golgi transport. It contains a Sec7 domain, which may be responsible for its guanine-nucleotide exchange activity and also brefeldin A inhibition. [provided by RefSeq, Jul 2008] (NCBI Entrez Gene Database, 10564)
Set type: gene perturbation
Association: gene-gene perturbation associations by differential expression of gene A following perturbation of gene B
Measurement: gene expression by RNA-seq

Increased expression (227):
SLC5A1, PROB1, CDKN2B, FAM90A1, TNFSF10, GYPB, MFAP5, SP7, TRPV3, ABCG5, F7, EPB42, TM4SF1, SLC26A4, ALOX15, SERPINA10, SLC46A2, SPINK4, TMEM176A, MAGEA4, PON1, DGAT2L6, PKP1, GNAT2, OR1L6,
BTBD19, ST8SIA4, PRSS22, GPR78, OR5A2, ADAMTS16, PITX2, ICAM2, NKPD1, TAS2R43, EMCN, NR4A3, LCN15, ARRDC5, SYCE3, GPR101, HBB, CRYGA, PRDM12, ETV7, RNF39, GAD1, PGM5, DNAAF19, AVPR1A,
AVPR1B, CD300LF, RHCE, TCERG1L, FOXN4, APOBEC3G, ANO3, TMEM196, MYL10, GBP3, GUCY1A1, NOTCH2NLB, C1orf202, H3C13, PEAK3, IHO1, ODAPH, ATP5MGL, CIROP, HJV, SPACA9, FAM228A, GATA2, OR2J1, CHRD,
CRLF2, ISM2, LBHD1, OR52E5, TMEM212, CD274, NAPSA, ASB15, CKM, MEOX2, OSTN, LTF, ABCB11, PGA5, PGLYRP1, C1QL3, SLAMF7, SLAMF8, SH3TC2, CATSPER1, CARD18, C17orf107, SLC32A1, INHA, GOLGA6A,
SLC6A17, TRADD, NPHS2, TREH, MAB21L1, TTC9B, DUOX2, CXCR6, PLET1, APOF, GP1BB, GNA15, KCNK2, AKR1B15, CLIC3, LCT, CXCR5, MUC17, PLA1A, IGIP, GPR149, SERPINB2, ESPNL, ADCY4, CPN2,
SRD5A2, LRRC24, GSDMC, SEL1L2, CISH, FBXO47, SPTBN4, TBX1, EPHA10, TPPP2, MORN5, TP63, PNLIP, DND1, SLC36A3, PADI6, ITPKA, GCM1, HTR4, MLC1, RNF224, TOPAZ1, DMTN, APOL1, CYP3A43,
NUTM2A, MFN2, TMEM86B, TMIGD2, DUOXA1, TRPM5, TGM4, CIB3, TMEM45B, TICAM1, TRAM1L1, PCDHGA9, PGBD4, SAP25, MED11, SMO, GOLPH3, RAB11FIP4, ZNF660-ZNF197, SMARCD1, MRPL49, GAL3ST4, SLC36A1, RTL4, AMDHD1,
ARSA, ZNF587, GLRB, CCDC117, DYNC1LI2, ZNF670, PHF7, SLITRK4, COL9A2, CLPP, MESD, FGD6, DPP10, UCKL1, ABHD17C, RAB1B, VAPA, AP2A1, APBA3, OR2AG2, TMPRSS11E, PAG1, MST1R, CORIN, COMMD3,
RSPH9, CDCA3, TLL1, ALDH18A1, OSBPL8, PPFIA3, EEF2, SUSD6, ZDHHC4, NFYC, CAMK2N2, FBXO46, DIRAS1, RAD54L, ZNF684, JPH1, PALD1, CLN5, PMPCA, DACH1, PM20D1, PHYHD1, SLC4A7, CHCHD2, CLEC4A,
UBAP1, SLC25A26

Decreased expression (129):
GUCY2F, TUBB1, LCP2, ZACN, MBOAT4, TMEM132E, SLA2, AGTR1, EQTN, ENPP6, DNAH17, P2RY2, CRYBB3, GABRG1, CNTNAP4, LMO2, ADAT3, POSTN, MYCT1, ITIH4, XCL1, TNC, NKD2, ACRBP, IL17C,
LRG1, MTTP, SHISA3, FPR3, CPLANE2, SVOP, ITGA11, SMIM18, RSPH4A, RBM24, C20orf203, MOK, ETNPPL, C2orf72, TSPAN14, CCDC163, ENKUR, LYL1, C16orf78, ANKFN1, F11, PCDHA5, CRAT, ZAN, MLANA,
RAB36, ARFGEF2, APPBP2, ZNF275, TMEM179B, ZNF562, IGFBPL1, TOMM70, CTNNBIP1, ZNF219, HMG20B, PAQR9, GSG1, RASL11A, DPF1, LNP1, FMO5, SACK1D, CCDC171, TMEM151B, GRPR, CASR, DUSP28, DSCAM, OGFR,
ZNF354A, TAF10, NXT1, ZBTB10, CENPL, ARMC9, RNASE4, HTR1E, ICAM3, DHFR2, LRGUK, ADCK5, PTPN6, HOOK3, NR2C2AP, CCP110, HNRNPU, GPANK1, S100PBP, MFNG, VCF2, POU5F1B, UVSSA, PCDHA10, CMC2,
DNAH7, SLX9, EGFR, SLC39A6, PSMD9, EIF2B4, MOCS1, CLPTM1, CCT3, POU6F2, PLOD2, PSMD12, OR2H2, ANGPT4, GNRH1, CBR4, DKKL1, DUSP1, SLC25A36, TRNAU1AP, H3C4, AGBL2, ARHGEF18, SCPEP1, GEMIN6,
PNPO, TRAIP, CCDC172, SUPT20H
